Eqtl islet glycemic fourteen loci, PMC4666611 (Table1)
Homo sapiens, Enrichr library Table Mining of CRISPR Studies

Study: PMC4666611
Set type: hits from tables of published CRISPR screens

Genes (11):
- STARD10 (StAR related lipid transfer domain containing 10)
- RBM6 (RNA binding motif protein 6)
- CAMK1D (calcium/calmodulin dependent protein kinase ID)
- DGKB (diacylglycerol kinase beta)
- WARS1 (tryptophanyl-tRNA synthetase 1)
- ADCY5 (adenylate cyclase 5)
- MGAT5 (alpha-1,6-mannosylglycoprotein 6-beta-N-acetylglucosaminyltransferase)
- FADS1 (fatty acid desaturase 1)
- MTNR1B (melatonin receptor 1B)
- ZMIZ1 (zinc finger MIZ-type containing 1)
- AP3S2 (adaptor related protein complex 3 subunit sigma 2)
